Gene set: HCaRG_OE_GDS2426_711_human_HEK293 kidney cells
Species: Homo sapiens
Database: Harmonizome dataset GEO Signatures of Differentially Expressed Genes for Gene Perturbations
Study: GDS2426
Link: http://www.ncbi.nlm.nih.gov/geo/query/acc.cgi?acc=GDS2426
Set type: gene perturbation
Association: gene-gene associations by differential expression of gene A following perturbation of gene B
Measurement: gene expression by microarray

Increased expression (277):
APELA, DMXL1, KRTAP2-2, IL21, SPIN2A, ADAM2, LINC00276, TCEAL2, FAM169BP, LOC643659, FLACC1, TEX36-AS1, LINC00574, PAX3, LOC101928708, GZMB, LOC100506406, LOC101928035, CRYAB, NPY5R, NTN3, MMP21, PDZK1IP1, C4BPB, DEFA5,
STXBP5L, LINC01233, OLFML2A, CHRM2, ZNF662, CD69, LATS1, ELP3, EPCAM, CLDN7, BLNK, DNAJC27-AS1, VSIG4, LOC100287290, BBS2, ARHGAP20, TCHH, VN1R2, LOC101927124, VAMP8, H4C1, IFNA8, WBP2, ASTN1, NTSR1,
SLC17A3, SPIDR, MTTP, IP6K3, NPHP3, CDC42-IT1, FRRS1, DYNLL2, TMEM170A, CCDC68, CFH, MAL2, TRPC2, ARHGAP36, ERV3-2, TMED1, INSRR, MUL1, ELOF1, ASS1, NPY1R, TRAV12-2, ADGRA3, CFHR4, PABPC5,
CDH3, CAPN12, TAS2R16, NOAZFP, DPP10, LY6H, PIR, COL9A3, DNM1, SMTNL1, FLJ37786, AMPD2, LOC440602, PCGEM1, TAS2R8, POLR2H, DYDC1, LOC102659288, GRN, ZNF29P, ZNF876P, ASCL5, AMACR, CHIT1, BPIFC,
FLJ21408, XPO7, RBFOX3, RPLP2, LOC388456, NDUFAF4, LOC93463, CD3D, UROC1, LOC101928767, LINC02870, RNASET2, GK, S100A1, PRDX4, CDH12, GPN3, CLCA3P, SETDB1, NOBOX, LOC100129198, VNN2, LINC01339, CHRDL2, SUZ12P1,
BST2, SSU72, RSL24D1, GPR32, MMP12, BMP3, PCDHB8, GSTO1, MGAT4EP, ISLR, NECAB1, NPBWR2, POLR2L, SERPINB9P1, SPMAP2, ZNF717, P3H4, LOC645485, JPH2, LGSN, LOC100505776, NPSA, LOC100507477, KCNK13, SLC5A4,
MALRD1, SCG3, SLC2A4, HSF2, CHL1-AS1, GRIN2B, RD3, GNRH2, RPIA, GREM1, CHKB, FLJ30679, LOC286068, SLC31A1, DQX1, LOC339978, LINC00311, ST3GAL1, PPIEL, SNORA65, N4BP2, P2RY10, SLC39A12, TMEM169, WNT7B,
TSPAN1, KCNN2, FHL1, IFNA2, CIB2, RNASEK, GS1-600G8.3, AFG3L1P, BBOX1-AS1, GASK1A, TFDP3, LOC100996385, EIF1AX, FAM193A, CYYR1, LOC283745, CATR1, MMP10, TMEM259, ERP27, PCDHB10, GPR82, MCF2L2, ENPP1, CR1L,
DIO2-AS1, MFSD8, CPB2, HOXC4, USP26, CEBPB, CELP, HCCS, PRDM8, MIEN1, SLC32A1, AGR3, TRPV6, DPY19L3, CHRM5, F9, TIGIT, LCP1, TLE2, CXCL13, STT3B, ARHGEF17, PLEKHG4, CXXC5, DEFB126,
IL7, NTRK1, CENPV, ZNF431, KIR2DL2, LOC101927539, FBXO30, PATE1, BTF3P11, PERP, TRMT61A, PRRX2, NCAPD3, DHRS7B, SAC3D1, NMB, BPY2, GRK1, LINC00685, SLC35D4, PCGF1, SEMG1, CYP4F30P, MAGI1-IT1, RAB5B,
TPT1-AS1, ELMO3, F13B, GJB6, ADGRG5, ZNF91, CLCA1, DSC1, CAPN14, DVL2, STARD13-AS, LRRC37B, AHR, SIAH3, ITPRIP, LOC100128175, TGFBI, NR2F1-AS1, COMMD3, CNTN3, ZBTB11-AS1, SLC1A4, LOC101927502, LOC148696, PWP1,
MOGAT3, LOC441052

Decreased expression (192):
AARS1, ADCY1, ADIPOR2, AHSA1, AKT2, ANAPC16, ANKRD13D, ARMC5, ASAP3, ATOH1, ATP5F1E, B3GALNT1, BASP1, BLOC1S5, C1GALT1, CACNB2, CALHM4, CARS2, CCDC17, CCL24, CD209, CFAP47, CFDP1, CIMAP1D, CLDN20,
CNNM2, COPG2, CPXM1, CSAG3, CSMD3, CST1, CUTC, D21S2090E, DEFB122, DHX29, DNLZ, DPH6-DT, DTHD1, EFCAB3, EIF3K, ELF4, EMILIN1, EPDR1, FAF2, FANCL, FBXO24, FLJ31715, FXYD1, GAFA1, GALNT17,
GBP4, GLMP, GPATCH3, GPR83, GRK7, GUCD1, GULP1, H4C11, HENMT1, HINT3, HOXD4, HSD17B8, HSPA14, HTR3A, HYOU1, ID2B, IHH, IL17B, INHA, INTS4P1, ITPRIPL1, IYD, KCTD6, KLHL32, KRT32,
LCMT1-AS2, LETR1, LGALS4, LINC00462, LINC00482, LINC00929, LINC01111, LOC100131532, LOC100133920, LOC100289045, LOC100499489, LOC100506851, LOC101926928, LOC101926975, LOC101927237, LOC101927365, LOC101927460, LOC101927587, LOC101928449, LOC101928539, LOC101928909, LOC101929657, LOC153684, LOC219688, LOC283665,
LOC645261, LPCAT3, LRRC69, LRRC74B, LYPLA2, LYVE1, MAP7D2, MAPK8IP3, MARK2, MGC4859, MRPL55, NAALADL2, NAT14, NEDD8, NES, NEUROG2, NOXA1, NPBWR1, NR1H3, NTMT1, OIT3, OTOGL, OTULINL, PATE2, PCDHGA9,
PCDHGB5, PDIA5, PHF12, PIGY, PISD, PLXNA2, PNPLA4, POMC, PRPF38B, PRPF39, RAD54L2, RAN, RAP2A, RAP2B, RAPGEF4-AS1, RASGEF1C, RDH11, RETREG3, RFPL1S, RGS10, RHO, RND2, RPS26, RUSC2, RXFP1,
SAGE1, SARS2, SEC14L4, SETD5, SLC25A22, SLC2A12, SLC36A4, SLC39A1, SLC39A9, SLC7A9, SMC1B, SMCR8, SNAP25, SP6, SPATA33, TCL6, TENT5D, TMCO2, TRAT1, TRIT1, TRMT2A, TRNP1, TSLIG3C, TTC14, TTC29,
TYW3, UGT2B4, UNC45B, UROD, USP21, USP46-DT, USP6NL, UTP4, WDR77, WWP2, XPNPEP3, YTHDF1, YWHAH, ZIM3, ZNF141, ZNF835, ZNHIT3
